Organism: Homo sapiens
Source: Enrichr library LINCS L1000 Chem Pert
Set type: genes differentially expressed after treatment with a drug or compound
Resource: https://clue.io/

Up-regulated or higher (111):
- KLK8 (kallikrein related peptidase 8)
- GABBR2 (gamma-aminobutyric acid type B receptor subunit 2)
- POU3F2 (POU class 3 homeobox 2)
- ITGA8 (integrin subunit alpha 8)
- CALCRL (calcitonin receptor like receptor)
- LOX (lysyl oxidase)
- IGHM (immunoglobulin heavy constant mu)
- JMJD6 (jumonji domain containing 6, arginine demethylase and lysine hydroxylase)
- ICAM1 (intercellular adhesion molecule 1)
- CDK16 (cyclin dependent kinase 16)
- CLIP1 (CAP-Gly domain containing linker protein 1)
- COCH (cochlin)
- ANK1 (ankyrin 1)
- TMEM132A (transmembrane protein 132A)
- PLCB3 (phospholipase C beta 3)
- NRP1 (neuropilin 1)
- ARHGAP35 (Rho GTPase activating protein 35)
- IRF5 (interferon regulatory factor 5)
- P2RY2 (purinergic receptor P2Y2)
- HUS1 (HUS1 checkpoint clamp component)
- IL22RA1 (interleukin 22 receptor subunit alpha 1)
- ZNF132 (zinc finger protein 132)
- PSG1 (pregnancy specific beta-1-glycoprotein 1)
- PVR (PVR cell adhesion molecule)
- REEP4 (receptor accessory protein 4)
- COPS8 (COP9 signalosome subunit 8)
- KRT31 (keratin 31)
- AHCYL2 (adenosylhomocysteinase like 2)
- KIAA0894
- IFT74 (intraflagellar transport 74)
- ENPP1 (ectonucleotide pyrophosphatase/phosphodiesterase 1)
- ASCL1 (achaete-scute family bHLH transcription factor 1)
- ACAA2 (acetyl-CoA acyltransferase 2)
- SOX4 (SRY-box transcription factor 4)
- ATP6V1E1 (ATPase H+ transporting V1 subunit E1)
- QPCT (glutaminyl-peptide cyclotransferase)
- AHR (aryl hydrocarbon receptor)
- NPAS2 (neuronal PAS domain protein 2)
- MTCL1 (microtubule crosslinking factor 1)
- GGCX (gamma-glutamyl carboxylase)
- RREB1 (ras responsive element binding protein 1)
- QTRT2 (queuine tRNA-ribosyltransferase accessory subunit 2)
- FZD1 (frizzled class receptor 1)
- ANAPC13 (anaphase promoting complex subunit 13)
- CDC14B (cell division cycle 14B)
- ATP2B3 (ATPase plasma membrane Ca2+ transporting 3)
- DTX2 (deltex E3 ubiquitin ligase 2)
- ADCY9 (adenylate cyclase 9)
- NAXD (NAD(P)HX dehydratase)
- ITCH (itchy E3 ubiquitin protein ligase)
- ADSL (adenylosuccinate lyase)
- GMFB (glia maturation factor beta)
- GNAT1 (G protein subunit alpha transducin 1)
- APBB2 (amyloid beta precursor protein binding family B member 2)
- GZMK (granzyme K)
- TDRD3 (tudor domain containing 3)
- NRXN2 (neurexin 2)
- KBTBD11 (kelch repeat and BTB domain containing 11)
- BTBD7 (BTB domain containing 7)
- ARL4D (ARF like GTPase 4D)
- GUF1 (GTP binding elongation factor GUF1)
- CYP1A2 (cytochrome P450 family 1 subfamily A member 2)
- AP1M2 (adaptor related protein complex 1 subunit mu 2)
- HDC (histidine decarboxylase)
- ITGB5 (integrin subunit beta 5)
- KRIT1 (KRIT1 ankyrin repeat containing)
- IMPDH1 (inosine monophosphate dehydrogenase 1)
- ESYT1 (extended synaptotagmin 1)
- CYP2E1 (cytochrome P450 family 2 subfamily E member 1)
- ALDH3A2 (aldehyde dehydrogenase 3 family member A2)
- KRT5 (keratin 5)
- TMCO1 (transmembrane and coiled-coil domains 1)
- PTMA (prothymosin alpha)
- DCAF11 (DDB1 and CUL4 associated factor 11)
- PTPN6 (protein tyrosine phosphatase non-receptor type 6)
- PATJ (PATJ crumbs cell polarity complex component)
- NR2E3 (nuclear receptor subfamily 2 group E member 3)
- DNMT1 (DNA methyltransferase 1)
- NPEPL1 (aminopeptidase like 1)
- PPP6R1 (protein phosphatase 6 regulatory subunit 1)
- PTPRCAP (protein tyrosine phosphatase receptor type C associated protein)
- IFNGR1 (interferon gamma receptor 1)
- PRNP (prion protein (Kanno blood group))
- HNRNPA3 (heterogeneous nuclear ribonucleoprotein A3)
- TAF6 (TATA-box binding protein associated factor 6)
- ITM2B (integral membrane protein 2B)
- OPRD1 (opioid receptor delta 1)
- HOXB8 (homeobox B8)
- TBC1D1 (TBC1 domain family member 1)
- KCNA2 (potassium voltage-gated channel subfamily A member 2)
- NPY4R (neuropeptide Y receptor Y4)
- P2RY14 (purinergic receptor P2Y14)
- RTN3 (reticulon 3)
- KCNJ12 (potassium inwardly rectifying channel subfamily J member 12)
- ARHGAP28 (Rho GTPase activating protein 28)
- HFE (homeostatic iron regulator)
- KIR3DL1 (killer cell immunoglobulin like receptor, three Ig domains and long cytoplasmic tail 1)
- NAV2 (neuron navigator 2)
- COPS7B (COP9 signalosome subunit 7B)
- TWF2 (twinfilin actin binding protein 2)
- PTPRJ (protein tyrosine phosphatase receptor type J)
- NEU2 (neuraminidase 2)
- ALDH6A1 (aldehyde dehydrogenase 6 family member A1)
- TBC1D9 (TBC1 domain family member 9)
- KIF18B (kinesin family member 18B)
- CD80 (CD80 molecule)
- JUN (Jun proto-oncogene, AP-1 transcription factor subunit)
- C1D (C1D nuclear receptor corepressor)
- BNIP3L (BCL2 interacting protein 3 like)
- NALF2 (NALCN channel auxiliary factor 2)
- RPA1 (replication protein A1)

Down-regulated or lower (71):
- AAK1 (AP2 associated kinase 1)
- ABCC8 (ATP binding cassette subfamily C member 8)
- ADAMTS2 (ADAM metallopeptidase with thrombospondin type 1 motif 2)
- ADGRB3 (adhesion G protein-coupled receptor B3)
- AMPD2 (adenosine monophosphate deaminase 2)
- ANO10 (anoctamin 10)
- AP3S2 (adaptor related protein complex 3 subunit sigma 2)
- APEH (acylaminoacyl-peptide hydrolase)
- ATF6 (activating transcription factor 6)
- ATG12 (autophagy related 12)
- ATP7A (ATPase copper transporting alpha)
- BABAM2 (BRISC and BRCA1 A complex member 2)
- BCLAF1 (BCL2 associated transcription factor 1)
- BIRC2 (baculoviral IAP repeat containing 2)
- BIRC3 (baculoviral IAP repeat containing 3)
- BOP1 (BOP1 ribosomal biogenesis factor)
- BPESC1 (blepharophimosis, epicanthus inversus and ptosis candidate 1)
- C6orf62 (chromosome 6 open reading frame 62)
- CACNB1 (calcium voltage-gated channel auxiliary subunit beta 1)
- CAT (catalase)
- CCNF (cyclin F)
- CD58 (CD58 molecule)
- CD59 (CD59 molecule (CD59 blood group))
- CDK1 (cyclin dependent kinase 1)
- CGGBP1 (CGG triplet repeat binding protein 1)
- CIRSR (corepressor of RBPJ and splicing regulator)
- CISD1 (CDGSH iron sulfur domain 1)
- CMPK1 (cytidine/uridine monophosphate kinase 1)
- CNOT4 (CCR4-NOT transcription complex subunit 4)
- CNOT8 (CCR4-NOT transcription complex subunit 8)
- COASY (Coenzyme A synthase)
- COX5A (cytochrome c oxidase subunit 5A)
- CPNE3 (copine 3)
- CYP3A43 (cytochrome P450 family 3 subfamily A member 43)
- DNAH9 (dynein axonemal heavy chain 9)
- DOHH (deoxyhypusine hydroxylase)
- EPB41L2 (erythrocyte membrane protein band 4.1 like 2)
- FBLN1 (fibulin 1)
- FH (fumarate hydratase)
- FOXM1 (forkhead box M1)
- FPGS (folylpolyglutamate synthase)
- GATA3 (GATA binding protein 3)
- GLO1 (glyoxalase I)
- H2AC11 (H2A clustered histone 11)
- HSPH1 (heat shock protein family H (Hsp110) member 1)
- IGHM (immunoglobulin heavy constant mu)
- IL6ST (interleukin 6 cytokine family signal transducer)
- ILK (integrin linked kinase)
- LDB3 (LIM domain binding 3)
- LGALS8 (galectin 8)
- MBOAT7 (membrane bound acylglycerophosphatidylinositol O-acyltransferase MBOAT7)
- MELK (maternal embryonic leucine zipper kinase)
- NIT1 (nitrilase 1)
- NQO2 (N-ribosyldihydronicotinamide:quinone dehydrogenase 2)
- NSUN5P1 (NSUN5 pseudogene 1)
- PEA15 (proliferation and apoptosis adaptor protein 15)
- PLP1 (proteolipid protein 1)
- PLS3 (plastin 3)
- PLXNB1 (plexin B1)
- PON1 (paraoxonase 1)
- PPIG (peptidylprolyl isomerase G)
- PPP1R13B (protein phosphatase 1 regulatory subunit 13B)
- PPP1R17 (protein phosphatase 1 regulatory subunit 17)
- RNASEH2A (ribonuclease H2 subunit A)
- SLC25A4 (solute carrier family 25 member 4)
- SLC39A4 (solute carrier family 39 member 4)
- STX4 (syntaxin 4)
- SYT1 (synaptotagmin 1)
- TATDN2 (TatD DNase domain containing 2)
- TNFRSF9 (TNF receptor superfamily member 9)
- ZMIZ1 (zinc finger MIZ-type containing 1)

Gene list: CPC006 WSUDLCL2 6H-ag14361-25.0
